Gene set: GSE185872 0 V 3 METHOTREXATE HUMAN
Species: Homo sapiens
Database: Enrichr library RummaGEO DrugPerturbations 2025
Study: GSE185872
Set type: genes differentially expressed after treatment with a drug or compound
Resource: https://rummageo.com/

Up-regulated or higher (90):
ABHD12, ABRAXAS2, ADIPOQ, ARMH3, B3GNT5, BABAM2, BBS5, BEND7, C1GALT1, C6orf58, CA4, CDKL2, CDV3, CERS2, CFAP61, CLN3, CTSZ, CYP1B1, DFFA, EGFL7, ELL2, EML2, ENC1, FBXO39, FOSL2,
FRMPD3, FUCA2, G0S2, GADD45B, GALNTL6, GLIS3, GPATCH3, GPR137B, GTF2F1, HEBP1, IGF2BP3, IL10, IPO13, LAMB3, LPAR1, LRP10, LTBP1, MAP4K2, MFSD1, MICU1, NFKBIL1, OLFML2B, PACC1, PAIP1, PCDHGB3,
PITHD1, PITPNA, PKD2L1, PLBD2, PLEKHA7, PNPLA6, PPP4R3B, PRKCSH, PSMF1, PTDSS2, RBP1, RCAN1, RHBDD3, SAXO1, SERTM2, SH2D6, SIX2, SLC25A30, SLC3A2, SLC9A7, SMOX, SOAT2, SOCS3, SPART, STARD3,
TGFA, TMEM161B, TPTEP2-CSNK1E, TRIM36, TWF1, UBA6, UGT2A1, UNC50, UQCRHL, USP32, USP8, VDAC2, WDR7, ZFAND3, ZNF616

Down-regulated or lower (102):
- GRK6 (G protein-coupled receptor kinase 6)
- UBALD1 (UBA like domain containing 1)
- CDKN3 (cyclin dependent kinase inhibitor 3)
- MEAF6 (MYST/Esa1 associated factor 6)
- TP53 (tumor protein p53)
- MEGF10 (multiple EGF like domains 10)
- NOTUM (notum, palmitoleoyl-protein carboxylesterase)
- FAM156A (family with sequence similarity 156 member A)
- KIF20A (kinesin family member 20A)
- H3-3B (H3.3 histone B)
- HAUS1 (HAUS augmin like complex subunit 1)
- IKBIP (IKBKB interacting protein)
- CARMIL3 (capping protein regulator and myosin 1 linker 3)
- TM7SF3 (transmembrane 7 superfamily member 3)
- WBP1 (WW domain binding protein 1)
- OAF (out at first homolog)
- DZIP1L (DAZ interacting zinc finger protein 1 like)
- DDX28 (DEAD-box helicase 28)
- FOLH1 (folate hydrolase 1)
- RBFA (ribosome binding factor A)
- ADAM10 (ADAM metallopeptidase domain 10)
- ABI3 (ABI family member 3)
- CATSPERZ (catsper channel auxiliary subunit zeta)
- APEX1 (apurinic/apyrimidinic endodeoxyribonuclease 1)
- TMPO (thymopoietin)
- AREG (amphiregulin)
- MORC1 (MORC family CW-type zinc finger 1)
- SARAF (store-operated calcium entry associated regulatory factor)
- SGK3 (serum/glucocorticoid regulated kinase family member 3)
- ARRB1 (arrestin beta 1)
- GLIPR1 (GLI pathogenesis related 1)
- ZFP36L2 (ZFP36 like 2 zinc finger CCCH-type)
- PLXND1 (plexin D1)
- MYC (MYC proto-oncogene, bHLH transcription factor)
- SLITRK4 (SLIT and NTRK like family member 4)
- SMARCC1 (SWI/SNF related BAF chromatin remodeling complex subunit C1)
- NRGN (neurogranin)
- RFX5 (regulatory factor X5)
- MOSPD2 (motile sperm domain containing 2)
- FAR2 (fatty acyl-CoA reductase 2)
- MPRIP (myosin phosphatase Rho interacting protein)
- JAML (junction adhesion molecule like)
- MINPP1 (multiple inositol-polyphosphate phosphatase 1)
- UCP2 (uncoupling protein 2)
- RAP1GAP2 (RAP1 GTPase activating protein 2)
- BAHCC1 (BAH domain and coiled-coil containing 1)
- ETV4 (ETS variant transcription factor 4)
- TMEM237 (transmembrane protein 237)
- CLPX (caseinolytic mitochondrial matrix peptidase chaperone subunit X)
- DEAF1 (DEAF1 transcription factor)
- EPHB6 (EPH receptor B6)
- LIMA1 (LIM domain and actin binding 1)
- PRMT6 (protein arginine methyltransferase 6)
- FAM120AOS (family with sequence similarity 120 member A opposite strand)
- HAUS5 (HAUS augmin like complex subunit 5)
- RAMP2 (receptor activity modifying protein 2)
- MARVELD1 (MARVEL domain containing 1)
- SAPCD2 (suppressor APC domain containing 2)
- ZDHHC7 (zDHHC palmitoyltransferase 7)
- ZNF362 (zinc finger protein 362)
- FNDC8 (fibronectin type III domain containing 8)
- KIF11 (kinesin family member 11)
- ABCA3 (ATP binding cassette subfamily A member 3)
- TFDP1 (transcription factor Dp-1)
- CDCA3 (cell division cycle associated 3)
- KPNA2 (karyopherin subunit alpha 2)
- TMEM121B (transmembrane protein 121B)
- ARL11 (ARF like GTPase 11)
- TRIM65 (tripartite motif containing 65)
- HMGB2 (high mobility group box 2)
- PLEKHG5 (pleckstrin homology and RhoGEF domain containing G5)
- STMN1 (stathmin 1)
- ARHGEF39 (Rho guanine nucleotide exchange factor 39)
- TSPAN32 (tetraspanin 32)
- H2AX (H2A.X variant histone)
- UFSP1 (UFM1 specific peptidase 1)
- SPSB3 (splA/ryanodine receptor domain and SOCS box containing 3)
- SUN2 (Sad1 and UNC84 domain containing 2)
- KNSTRN (kinetochore localized astrin (SPAG5) binding protein)
- MSH2 (mutS homolog 2)
- CMTM3 (CKLF like MARVEL transmembrane domain containing 3)
- HNRNPH3 (heterogeneous nuclear ribonucleoprotein H3)
- LMNB2 (lamin B2)
- WEE1 (WEE1 G2 checkpoint kinase)
- DPYSL2 (dihydropyrimidinase like 2)
- ANP32B (acidic nuclear phosphoprotein 32 family member B)
- MTURN (maturin, neural progenitor differentiation regulator homolog)
- SH2B3 (SH2B adaptor protein 3)
- MACROD1 (mono-ADP ribosylhydrolase 1)
- CLSTN1 (calsyntenin 1)
- FBF1 (Fas binding factor 1)
- DTYMK (deoxythymidylate kinase)
- SNRPA (small nuclear ribonucleoprotein polypeptide A)
- SIVA1 (SIVA1 apoptosis inducing factor)
- DUSP7 (dual specificity phosphatase 7)
- LMNB1 (lamin B1)
- SOX11 (SRY-box transcription factor 11)
- ABCG1 (ATP binding cassette subfamily G member 1)
- FGFR3 (fibroblast growth factor receptor 3)
- CCDC9B (coiled-coil domain containing 9B)
- POMGNT2 (protein O-linked mannose N-acetylglucosaminyltransferase 2 (beta 1,4-))
- NKX3-1 (NK3 homeobox 1)
